Organism: Rattus norvegicus
Source: Enrichr library TG GATES 2020
Set type: genes differentially expressed in rat or human cells and tissues after a compound
Resource: https://toxico.nibiohn.go.jp/english/

Genes (227):
Gsta3, Cd93, Ccne2, LOC100912093, Ugt2a1, H2ax, Acy3, Nusap1, Ttk, H1f10, Ccna2, Asrgl1, Cyp4a8, Rgs16, Btg2, Ca8, Palm2akap2, Sdr42e1, Ahnak, Slc1a2, Adh7, Serpina7, Adm, Mki67, Tgif1,
Tubb5, Rgs5, Gpr68, Epha3, Ugt2b34l1, Banp, Sorl1, Noct, Spc24, RT1-T24-4, CRXOS, Gck, Fmo1, Aurka, Slc25a25, Ube2c, Trim59, Rab40b, Prc1, Plk4, Pdgfa, Slc13a4, RT1-CE1, Nqo1, Anapc2,
Per2, Pbsn, Lyst, Gstm3, Dpp6, Zfp367, Iqcc, Akr7a3, Sult2a6, Spats2l, Bcl2l11, Arhgap11a, Tnfsf13, RT1-Db1, Nceh1, Fgf21, Kif20b, Itga6, Tagln, Cdca2, Tle3, Kif11, Slc27a5, Ncapd2, LOC100910558,
Ccn2, Racgap1, Ube2b, Ston2, Bub1b, Spag5, Nim1k, Frg1, Mybl1, Rad23b, Zfp189, Klf3, Cdkn2c, Spag9, Sult1c2a, Tbc1d9, Sertad3, Trim36, Scd, Rasd1, Tnfrsf1b, LOC102554796, Usp2, Nr1d1, Nat8,
Top2a, Hacl1, Polr3g, Pdk1, Plekhb1, Fyn, Cav2, Edil3, Slc34a2, Rprm, Cwc25, Tubb6, Col1a2, Nrep, Ethe1, Acsl3, Ugt2b1, Gpt, Cxcl13, H6pd, Cela1, Tubb2a, Zer1, Cyp3a9, Reep6,
Myo10, Fabp2, Irf2bp2, Rif1, Cdca5l1, Uhrf1, Arrdc3, Cdk1, Kifc1, Pilra, Cavin3, Pde4b, Lamc2, Cenpt, Kntc1, Sgk1, Pea15, Me1, Egr1, Ska1, Mtmr12, Cyp3a23-3a1, Dab1, Esco2, Dctpp1,
Gfra1, Ube2t, Plcxd2, Plk1, Pclaf, Sik1, Melk, Akr1b7, Ect2, Ptgis, Akr1d1, Glyatl2, Gpam, Acmsd, Cnksr3, Lgals1, Aldh1b1, Aldh1l1, Miox, Amotl2, Zkscan1, Dlgap5, Cdca3, Klf10, Zwilch,
Bub1, Myh10, Eva1a, Trim25, Cry1, Slco1a4, Gcnt2, Wsb1, Sesn2, Rcan2, Rasgef1b, Map4k4, Prss32, Sox4, Kcnk5, Abcb9, Ccnd1, Gpx2, Tcf19, Ca3, Cenpf, Cldn10, Cmya5, Dapk1, Lum,
Fn3k, Rerg, Nuf2, Ezh2, Acacb, Cimap1b, Acsm2, Dnajb1, Cdh17, Poteml2, Foxa3, Sgo1, Fzd1, Aqp11, Zeb2, Kif22, Tsc22d1, Haus4, Kif23, Pggt1b, Tmem245, Espl1, Tle1, Nr1d2, Prcp,
Dpy19l4, Ednra

Gene list: 3d CLM
